Set: BRD-K94176593_-666_A375_6.0_h_10.0_um
Species: Homo sapiens
Database: Harmonizome dataset LINCS L1000 CMAP Signatures of Differentially Expressed Genes for Small Molecules
Set type: small molecule perturbation
Association: gene-small molecule associations by differential expression of gene following small molecule perturbation
Measurement: gene expression by L1000 assay

Increased expression (41):
- BTG2 (BTG anti-proliferation factor 2)
- TRIM22 (tripartite motif containing 22)
- ASRGL1 (asparaginase and isoaspartyl peptidase 1)
- LGALS4 (galectin 4)
- THBS2 (thrombospondin 2)
- SPINK2 (serine peptidase inhibitor Kazal type 2)
- ASS1 (argininosuccinate synthase 1)
- SLC2A5 (solute carrier family 2 member 5)
- PRDX2 (peroxiredoxin 2)
- TPD52L1 (TPD52 like 1)
- CDH1 (cadherin 1)
- SFRP4 (secreted frizzled related protein 4)
- CX3CL1 (C-X3-C motif chemokine ligand 1)
- VCAM1 (vascular cell adhesion molecule 1)
- EIF5A (eukaryotic translation initiation factor 5A)
- CREB1 (cAMP responsive element binding protein 1)
- IFI6 (interferon alpha inducible protein 6)
- ITM2C (integral membrane protein 2C)
- DDX60 (DExD/H-box helicase 60)
- GALNT6 (polypeptide N-acetylgalactosaminyltransferase 6)
- ACKR3 (atypical chemokine receptor 3)
- SCGB2A1 (secretoglobin family 2A member 1)
- MAN1A1 (mannosidase alpha class 1A member 1)
- CPE (carboxypeptidase E)
- MATN2 (matrilin 2)
- TUBB2B (tubulin beta 2B class IIb)
- GPNMB (glycoprotein nmb)
- 1060P11.3
- AZGP1 (alpha-2-glycoprotein 1, zinc-binding)
- CA12 (carbonic anhydrase 12)
- CLIC4 (CLIC family member 4)
- MFAP5 (microfibril associated protein 5)
- CRYAB (crystallin alpha B)
- SCGB1D2 (secretoglobin family 1D member 2)
- PTGS1 (prostaglandin-endoperoxide synthase 1)
- GUCY1A1 (guanylate cyclase 1 soluble subunit alpha 1)
- RAB40B (RAB40B, member RAS oncogene family)
- SOX2 (SRY-box transcription factor 2)
- HERPUD1 (homocysteine inducible ER protein with ubiquitin like domain 1)
- SPON1 (spondin 1)
- METRN (meteorin, glial cell differentiation regulator)

Decreased expression (70):
ACTN1, ADRB2, AKAP12, ALDH1A3, AMIGO2, ANXA1, BIRC2, CCN1, CCN2, CCND1, CD44, CD55, CD58, CDCA4, CEACAM6, CEMIP2, CIB1, CLEC11A, CRISP3, CSGALNACT1, CST1, CXCL8, DUSP4, DUSP5, DUSP6,
ELK3, EMP1, ENC1, EPHA2, F3, FABP5, FGA, FGG, FN1, FOSL1, GADD45B, GNG11, GPRC5A, HES1, IER3, IGFBP3, KRT7, LDLR, LEF1, MAFF, MALL, MICAL2, MOK, MTF2, NET1,
PCTP, PDLIM5, PHLDA1, PHLDA2, PLAUR, PMEPA1, POPDC3, PRDX1, RPS4Y1, S100A9, SERPINB2, SLC20A1, SMAD3, SMURF2, SPRY2, TIMP3, TIPARP, TM4SF1, TSC22D2, UPP1
